Organism: Homo sapiens
Source: Enrichr library LINCS L1000 Chem Pert
Set type: genes differentially expressed after treatment with a drug or compound
Resource: https://clue.io/

Up-regulated or higher (6):
- NOL7 (nucleolar protein 7)
- SNCA (synuclein alpha)
- ABL1 (ABL proto-oncogene 1, non-receptor tyrosine kinase)
- GNB5 (G protein subunit beta 5)
- CFAP45 (cilia and flagella associated protein 45)
- AKR1A1 (aldo-keto reductase family 1 member A1)

Down-regulated or lower (3):
ATP5MJ MELK TSPAN6

Set: CPC013 PC3 24H-BRD-K97764662-10.0
